Organism: Homo sapiens
Source: CM4AI KOLF21J CRISPRi Gene Perturbation Atlas, Harmonizome

Up-regulated genes (272):
ACOX1, ADAMTSL5, ADGRG3, ADH1C, ADI1, ANGPTL3, ANKRD63, AQP10, AR, ARL14EPL, ARL6IP6, ARRDC5, ARSH, ASB11, ASCL3, BEAN1, BHLHA9, BIRC3, BLNK, BMPR1B, BPIFC, BRD2, BTBD16, C18orf63, C1GALT1C1L,
C1QL3, CALCA, CARD9, CCDC152, CCDC154, CCDC18, CCDC187, CCDC190, CCDC197, CCDC89, CCNO, CD1C, CD244, CDH19, CDRT15L2, CELA1, CELF6, CEP72, CFAP206, CFB, CHN1, CKM, CLDN2, CLEC14A, CNMD,
COL4A4, COMMD1, CPO, CRLF2, CRTAM, CRX, CSE1L, CYP21A2, CYP2D6, DCAF6, DDX53, DHX37, DMRT1, DNAJC22, DRC5, DYNC2I2, EHD2, EIF4G3, EMP1, ENDOU, ERFL, EYA2, FAF1, FAM151A, FCER2,
FCRLB, FOLR3, FOS, GALR2, GAPDHS, GDF9, GLIPR1L2, GP1BA, GP5, GPD1, GPLD1, GPR12, GPR173, GPR52, GRIA1, GRXCR1, H1-8, H2AC1, H3-7, HAUS1, HCRT, HCRTR2, HES2, HNF1A, HORMAD1,
HPR, HSF4, ICE1, IDO1, IL12A, IL2RA, IL31RA, INPP5F, INPPL1, IRF2BP1, ITGA4, ITGA8, ITGAL, ITGAX, ITGBL1, KCNJ1, KCNK5, KCNRG, KCNV1, KLF11, KLHL6, KRTAP2-3, LATS1, LGALS2, LGI1,
LHFPL7, LKAAEAR1, LOC124909439, LRIT3, LRMDA, LRP11, LRRC32, LRRC3C, LRRC43, LRRC72, LTB4R2, LTF, LY6G6C, LY6H, MAB21L1, MAGED4, MAL, MAP4, MEIG1, MGARP, MMS22L, MPZL1, MTMR11, MUC21, MYBPHL,
MYOM3, NANOS3, NCMAP, NELL1, NFILZ, NMD3, NOD2, NPIPB7, NPIPB9, NPR3, NR2C1, NR2E1, NR4A3, NUAK1, NUPR1, OC90, OLIG1, OR14J1, OR2A42, OR2A7, OR2AG1, OR52K2, OR56A3, OR5H6, P2RY13,
PATJ, PAX5, PCDHGA2, PCDHGA9, PDZRN4, PEAR1, PIK3AP1, PIK3R6, PLPP4, PMCH, POTEE, POU2AF1, PPP1R27, PRDM16, PRG4, PRH2, PRSS21, PRSS54, PSCA, PTH1R, PTPN20, PTPRZ1, QPCT, RASGRF1, RASGRF2,
RBM20, RCOR1, RDH12, RDH8, RFX6, RGPD3, RGS4, RIIAD1, RNF224, RSPH10B2, RTP4, S100P, SAMD5, SCARA5, SDR16C5, SELE, SELP, SERPINB3, SERTM1, SLC17A3, SLC22A10, SLC25A47, SLC31A2, SLC38A11, SLC38A4,
SLC38A8, SLC6A2, SLC6A20, SLC9A9, SPINK6, SPINK9, STAB1, STK26, TAF7L, TAGAP, TBX15, TBX21, TERB2, TEX35, TG, TH, TMEM269, TMEM52B, TNFSF9, TNIK, TNS4, TPPP, TPPP3, TRARG1, TREML1,
TTC22, TTC23, UBE2NL, UFSP2, UMOD, UPK1A, USP26, UTP25, VAMP8, VPREB3, VSIG10L2, WFDC6, WIPF1, ZAR1, ZAR1L, ZBTB1, ZFYVE27, ZNF500, ZNF549, ZNF80, ZNF831, ZXDC

Silenced gene: ZFYVE26
